Gene list: LJP006 MCF7 3H-XMD11-85H-10
Species: Homo sapiens
Database: Enrichr library LINCS L1000 Chem Pert
Set type: genes differentially expressed after treatment with a drug or compound
Resource: https://clue.io/

Up-regulated or higher (58):
SOD2, MT1F, CEMIP, COL1A2, COL6A1, CHI3L1, BSG, FZD5, ADD3, DCN, ARG2, CKB, ALDOC, CTSK, TXNIP, SYNGR3, GADD45B, FGFR3, CPE, SRPX, CXCL9, CYTL1, ID1, MMP3, KDM5D,
NR4A2, RPS4Y1, NMU, H1-2, FBLN1, EGR1, RETREG1, LEF1, LTBP1, INSIG1, A2M, PTGS1, C3, TMEM158, MT1M, GPX3, SERPINF1, TNNT1, NNMT, QPCT, PRKAR2B, ECM1, TNC, SORBS1, TIPARP,
HSPA1A, CDKN1C, CADM1, HSPA6, DNAJB1, CCT2, PXDN, KIF2C

Down-regulated or lower (39):
- AKR1C3 (aldo-keto reductase family 1 member C3)
- ALDH1A1 (aldehyde dehydrogenase 1 family member A1)
- ATF1 (activating transcription factor 1)
- BEX1 (brain expressed X-linked 1)
- CCN2 (cellular communication network factor 2)
- CDC42EP3 (CDC42 effector protein 3)
- CDH2 (cadherin 2)
- CXCL14 (C-X-C motif chemokine ligand 14)
- CYP1B1 (cytochrome P450 family 1 subfamily B member 1)
- DKK1 (dickkopf Wnt signaling pathway inhibitor 1)
- GABRP (gamma-aminobutyric acid type A receptor subunit pi)
- GOLT1B (golgi transport 1B)
- HOXA10 (homeobox A10)
- IGFBP7 (insulin like growth factor binding protein 7)
- JADE2 (jade family PHD finger 2)
- KRT7 (keratin 7)
- LAMP5 (lysosome associated membrane protein 5)
- LMO4 (LIM domain only 4)
- NR2F6 (nuclear receptor subfamily 2 group F member 6)
- NRIP1 (nuclear receptor interacting protein 1)
- PDZK1 (PDZ domain containing 1)
- PLAAT4 (phospholipase A and acyltransferase 4)
- PPP1R16B (protein phosphatase 1 regulatory subunit 16B)
- PROM1 (prominin 1)
- PTX3 (pentraxin 3)
- RBP1 (retinol binding protein 1)
- RGS4 (regulator of G protein signaling 4)
- SCGB2A2 (secretoglobin family 2A member 2)
- SNAP25 (synaptosome associated protein 25)
- SUV39H1 (SUV39H1 histone lysine methyltransferase)
- TBC1D9 (TBC1 domain family member 9)
- TES (testin LIM domain protein)
- TNS3 (tensin 3)
- TOR1A (torsin family 1 member A)
- TSKU (tsukushi, small leucine rich proteoglycan)
- VAV3 (vav guanine nucleotide exchange factor 3)
- VIM (vimentin)
- XIST (X inactive specific transcript)
- ZDHHC6 (zDHHC palmitoyltransferase 6)
